# AD-43-EQ11_0.1uM

Organism: Homo sapiens
Source: Harmonizome dataset NIBR DRUG-seq U2OS MoA Box Gene Expression Profiles
Set type: drug perturbation
Association: gene-drug perturbation associations by differential expression of gene following drug perturbation
Measurement: gene expression by RNA-seq

Dose=0.1uM, 5-[(dimethylamino)methyl]-2-[(1S)-1-(4-ethoxy-5-fluoropyridin-2-yl)ethyl]-7-[[2-(methylamino)imidazol-1-yl]methyl]-3,4-dihydroisoquinolin-1-one (Novartis, 156069299)

Increased expression (1):
- TMEM258 (transmembrane protein 258)

Link: https://pubchem.ncbi.nlm.nih.gov/compound/156069299
